Organism: Homo sapiens
Source: Harmonizome dataset Tahoe Therapeutics Tahoe 100M Perturbation Atlas
Set type: drug perturbation
Association: gene-drug perturbation associations by differential expression of gene following drug perturbation
Measurement: gene expression by RNA-seq

Increased expression (100):
SAMD4A, LIMCH1, NDRG1, LPP, ITGA2, FTL, PTMA, ACTG1, EFNA5, IGFBP3, POTEF, FBXO32, YWHAZ, TMSB10, SOX4, AHNAK, P4HA1, NAV2, GPRC5A, TMEM165, PABPC1, EXT1, MYH9, VEGFA, RBM47,
FNDC3B, DSPP, ARID4B, KMT2C, EIF1, TMSB4X, TRIO, RPLP1, FTH1, ZBTB20, RAI14, RPLP2, PLOD2, RPS6, TANC2, RCOR1, RPS27, ISG15, RPS29, AGAP1, ATXN1, GBE1, NPEPPS, RAD51B, HLA-B,
WSB1, PKM, RPS19, ITCH, PTK2, PRRC2C, TPM4, BASP1, LAMB3, RAB6A, MICAL3, HSP90B1, SAMD12, IFI27, GOLGB1, DDX60L, BBX, SLC2A1, MYO1E, CSTB, APLP2, GOLGA4, SMURF1, CDCP1, LRBA,
RNF213, ESRP1, DDX60, BMPR2, FBXL20, P4HB, DYNC1H1, TOP1, MAP1B, PPARD, ABCA1, CTBP2, HNRNPU, RPL8, ERBIN, SH3KBP1, RERE, STRN3, WASF2, ARHGEF3, MX1, TMF1, FLNB, MSN, CTNND1

Decreased expression (100):
HSPA5 DCBLD2 ALCAM TFG ASPH MAL2 HMGA1 TPT1 ATP1B1 MARCHF6 CALM2 NAMPT NFKBIA SEMA3A KRT7 ANXA2 NFKB1 RYBP DHX9 TUBA1B C3orf52 PLAU TMEM263 HNRNPA2B1 NAP1L1
FXR1 LDHA SHROOM3 SMG7 USP15 MSMO1 UBE2E2 RAD21 CCNL1 DAPP1 HYCC1 TM4SF1 NEDD4L HIF1A DDX5 PEG10 ARHGAP29 TAF1D AREG ABTB2 ABL2 HMGB2 PSMD2 ITGB1 CD83
EGR1 RIPK2 DYRK1A DDX3X DHX15 PALM2AKAP2 SGMS2 EMP1 CDC50A IARS1 RPLP0 PRRC1 ARF1 HSP90AA1 BIRC3 QKI KPNA4 TACSTD2 SMURF2 TCEA1 WTAP USP3 NFKBIZ TMEM131L G2E3
NEK7 HMGCS1 LOC102724023 VGLL3 MB21D2 DENND4A CDC73 CAV1 EREG NCEH1 IRF1 SMC4 ANXA5 RRAS2 CXCL8 ZBTB10 TXNL1 BLZF1 UBE2E3 F2RL1 FUBP1 CALM1 HNRNPH1 MAPK8 MBOAT2

Set: Hexylresorcinol_NCI-H2347
Hexylresorcinol perturbation in NCI-H2347 cell line (Tahoe Therapeutics)
